# Txnrd1 KO mouse GSE37874 sample 2647

Organism: Mus musculus
Source: Enrichr library Gene Perturbations from GEO
Set type: genes differentially expressed after knockdown, knockout, mutation or overexpression of the named gene
Resource: http://www.ncbi.nlm.nih.gov/geo/

Up-regulated or higher (313):
Gde1 Hmox1 Eif1a Vbp1 Ppfibp2 Pigp Pcp4l1 Trim23 Blvrb Abcc3 Abcc5 Hycc2 Flot1 Cyp2g1 Pon3 Abhd1 S100a8 Srxn1 Hnf4aos Meg3 Tmt1a2 Gsta2 Cd207 Abhd3 Vnn1
Defa-rs12 Zfp810 Fmo1 Grina Spcs3 Cpeb2 Saa3 Pex3 Strbp Idh2 Pla2g6 Tbc1d8 Gsta1 Edem2 Nedd4 Orm3 Phkb Gsta4 Serpina3m Samd4 Sbds N4bp2l1 Rab18 Plscr2 A2m
Hyal2 Impact Peli1 Cds2 LOC100505062 Creld2 Slc48a1 Ivns1abp Arpc3 Lad1 Sec24d Fkbp5 Suclg2 Hexb Tbce Ddc Fbxo31 Slc15a4 Cbr3 Cry1 Slc16a7 Cbr1 Slc25a33 Orm2 Macrod1
Ppl Plekhb1 Tox Gstm4 Ephx1 Smpx Cyp8b1 Gsto1 Chac1 Gstm1 Gsr Uap1l1 Pgd Gmppa Htatip2 Rcn2 Fam89a Extl1 Rbm47 Serpinb1a Yipf2 Gadd45g St3gal1 Tec Amn
Serinc3 Nfil3 Hnmt Tmem62 Derl3 Acot3 Peg3 Fam241b Adhfe1 Saa2 Acsm3 Fmo3 Slc25a51 Lgalsl Gucy2c Snhg11 Acad10 Adcy6 Tmlhe Ppp2r1b Methig1 Slc22a5 Psat1 Gstm2 Snx10
Rab4a Zfp991 Crygn Dhx40 Cfap36 Slc39a4 Gpcpd1 Cd36 Sdf2l1 Rad51b Neat1 Tpm2 Lrrc59 Ces4a Nampt Chpt1 Tfb2m Myc Gclc Ar Ifitm1 Ocel1 Pus10 Plin4 Hfe
Gfra1 Cebpd Pdk1 Creld1 Mvp Slc6a9 Ces1g Tnnc1 Clpx Meig1 Anxa13 Asns Cibar1 Tdp2 Wsb1 Cyp2b9 Ccng2 Gstt3 Rhbg Ctla2b Nagk Cxcl13 Cyp2a5 Trim24 Cyp2c38
Zscan26 Ces2c Entpd5 Ces2e Lgals1 Pex11a Bltp1 Trappc6a Coq7 Ces2g Cdcp1 Zbtb16 Gstm3 Apcs Bet1 Serpina3n Ren1 Pcmtd2 Nudt5 Steap4 Abhd6 Hyou1 Rnpc3 Nqo1 Rasgrp2
Ftl2-ps Cap1 Prtn3 Lrrc58 Cidec Niban2 Gas6 Nr1i3 Pitrm1 Cyp26a1 Acyp2 Me1 Serp1 Cpeb1 Igfbp1 Nln Spart Hspb1 Tacc2 Chchd6 Clstn3 Aox1 Sult5a1 Tmed3 Prune1
Trib3 Immp2l BC003331 Lcn2 Gbe1 Slc8b1 Pparg Ermp1 Kdelr2 Tsku Tceal8 Ikbkg Ctbs Tkt Asic5 Gmppb Gbp2 Rab34 Unc119 Wfdc2 Insig2 Gm14325 Itfg1 Nap1l1 Fpr2
Cdkn1a Dhrs7 Dnajb9 Limd2 Cd163 S100a11 Nrg4 Tgds Higd1c Dnajc12 Cryl1 Cog6 Lysmd3 Ces1e Cyp2b10 Zfp746 Ethe1 Asgr2 Dnmbp Mt2 Hexa Fitm1 Saa1 Cda Slc35f5
Ywhaz Slc33a1 Cfd Habp4 Slc45a3 Plekha1 Plk3 Mogat1 Vamp7 Rb1 Ddit4 Clcf1 Lilrb4a Hibch Cyb561 Mt1 Hspa1b Ugdh Galk1 Marco Sycp3 Slc2a1 Ctse Fhit Gstt2
Ubap1 Prg4 Laptm4b Adora1 Crebrf Robo1 Gpx2 Bckdk Rdh16 Mgst3 Sugct Slc35d1 H1f2

Down-regulated or lower (287):
Mvd, Grb14, Ptms, Egr1, Pdgfa, Gck, Rnpepl1, Nudt1, Brip1os, Nox4, Hmgcs1, Tmem82, Frrs1, Zbtb22, Ppm1m, Spc25, Tle1, Slc41a2, Septin9, Slco1a4, Dgkz, Tff3, Dnajc11, Fgfr2, Nav2,
Ankrd33b, Cnmd, Acot1, Nr1d1, Amacr, BC024137, Nr2f2, Cyp4a31, Cyp4a14, Tns2, Itih5, Timm10, Sdc2, Upp2, Hsd3b2, Nfyb, Lss, Slco2a1, Fahd1, Ugt2b38, Sigmar1, Ncor2, Irf9, Fasn, Pgp, Pgpep1,
Klkb1, Cbs, Erdr1x, Ltbr, Scd1, Kcnk5, Bcl3, Gpam, Bco2, Reln, Nfe2l2, Scly, Klf10, Noct, Elovl6, Lifr, Cyp51, Clec4f, Aspdh, Fam20c, Cald1, B4galt1, Thrsp, Ccdc142, Mcts2,
Mcm6, Usp18, Ceacam1, Alas2, Dock6, G0s2, Mcm10, Clec2h, Notum, Pigyl, Cldn3, Hdhd3, Fads1, Psmb9, Grem2, Sptbn2, Sf3b3, Ifit1, Rhou, Igfals, Nopchap1, Sdc1, Med12l, Tnfaip8l1, Hs6st1,
Frmd4b, Fabp5, Scarb1, Ptprf, Hdac11, Zbtb18, Iffo2, Rps4l, Lect2, Jun, Ppara, Erg28, Serpind1, Sparc, Bhlhe40, C8b, Ropn1l, Slc6a13, Tmem150a, Igfbp2, Cyp4v3, Slc22a7, S1pr1, Apobec1, Gpr146,
Inhbe, Inhba, Atg101, Lhpp, Pkdcc, Tst, Sema4g, Pi4k2a, Slco1a1, Tcf21, Rnf145, Rdh11, Nrep, Selenbp1, Sigirr, Sdc4, Sec14l2, Rtp3, Sucnr1, Susd4, Rab32, 2410002F23Rik, Cd9, Agxt, Pgcka1,
Id1, C6, Ccdc25, Hsd3b5, Pnkd, Gdf15, Rtp4, Arsg, Gamt, Abcb10, Nsdhl, Aox3, Il18, Il11ra3, Slpi, Fabp2, Psmb8, Cdh1, Rell1, Cyp2c37, Slc26a1, Ppargc1b, Avpr1a, Cyp17a1, Gpr155,
Mtfp1, BC089597, Camk1d, Onecut1, Mid1ip1, Ccnd1, Capn2, St3gal3, Cmtm8, Elovl2, Hmgcr, F630007L15Rik, Polr3f, Hal, Ank3, Leap2, Dbp, Elovl5, Gadd45a, Hsd3b6, Foxa3, Pnpla7, Csrp3, Hes6, Acss2,
Stk16, Cox7a1, Cep85, Dusp1, Gas2, Stard4, C9, Tuba1a, Mmd2, Elovl3, Nsmf, Dhcr7, Parp9, Sgta, Ccdc86, Tsc22d1, Mfhas1, Pla1a, H2ac23, Ctdsp1, Gprc5c, Cela1, Angptl8, Bcl7c, Nudt16l1,
Deptor, Snx6, Zeb2, Cyb5r1, Sult1c2, Acly, Atf5, Hsd17b7, Zdhhc14, Nr2f6, Abca3, Cyp4f14, Inhbc, Fads2, Nudt7, Mmp15, Smagp, Gpc1, Sqle, Hsd3b3, Rbp1, Cfap20, Aacs, Scand1, Pklr,
Pde4b, Fdps, Irf5, Igkj1, Mboat7, H2-Q7, Acsl5, S1pr5, Fmr1nb, Sgk2, Chac2, Scap, Adh4, Srebf1, Tcea3, Pglyrp2, Pprc1, Fuom, Idi1, Pmvk, Msmo1, Ttc39c, Igfbp3, Prkd3, H2-Q6,
C8a, Gulo, Ppat, GM3601, Slc25a25, Col3a1, 2510002D24Rik, Mast3, Abhd14b, Nat8f1, Unc13b

Study: GSE37874
